# CPC015 A549 24H-ranitidine-10.0

Organism: Homo sapiens
Source: Enrichr library LINCS L1000 Chem Pert
Set type: genes differentially expressed after treatment with a drug or compound
Resource: https://clue.io/

Up-regulated or higher (32):
ADGRB3, ARHGAP33, ARID5B, ASB6, ASF1B, BUB1, CCDC93, CDK6, CLN8, CLPTM1, CPNE6, DHRS12, DPM3, EAPP, EPS8, FN1, FOXG1, FPGS, GYPA, HBB, HRH3, ITGB3, KIF20A, NPBWR2, NR2F6,
PMP22, PMPCA, PNLIPRP2, POLR2I, RAB11FIP2, RARB, ST3GAL6

Down-regulated or lower (47):
ABCA5, ABCA6, ACKR2, ANK1, ARID4B, BNIP3, BTD, CARMIL1, CCDC33, CCDC40, CDKN2D, CILP, COPZ1, CORO1A, CTSE, DCP1A, DNMT1, DUSP6, DYRK1B, GRK6, HLF, HLTF, IGF1R, IGHM, IL6ST,
ITCH, KCNMA1, MLN, MPZL1, NPEPL1, PCBD1, PKLR, PRAF2, PROS1, PSMD10, RECK, REEP4, RPA1, RREB1, SFRP1, SYNRG, TANC2, TUBB6, ZNF586, ZWINT, ZXDB, ZXDC
